Organism: Homo sapiens
Source: Harmonizome dataset LINCS L1000 CMAP CRISPR Knockout Consensus Signatures
Set type: gene perturbation
Association: gene-gene associations by differential expression of gene A following perturbation of gene B
Measurement: gene expression by L1000 assay

Increased expression (250):
XIC, ADO, LCN2, CTSD, CHI3L1, AZGP1, PLEKHM1, TARP, TACSTD2, EXT1, PEG10, G0S2, PTK2B, GPX3, SFRP4, KRT19, SMAD7, S100A12, STK38, P3H2, LEF1, NOTCH1, MAP7, LTF, MICAL2,
CEACAM6, HBD, POU2AF1, TFPI2, HTRA1, SLPI, CHAC1, CRISP3, EDN1, NEAT1, EGR2, GADD45A, FOLR1, IFNAR1, AMOTL2, SLC7A5, CRYAB, CXCL13, MEST, QPCT, PLK2, ALDH2, CDA, FN1, LGR5,
LAT2, AKAP8, CTNND1, HMGCS1, CCNA2, NUAK1, STK26, PLBD1, ANGPT1, CEACAM8, DYNLL1, PTGER4, COL9A2, HSPA1A, CHD7, FLRT3, RRBP1, INHBA, ID4, RCBTB2, CAVIN1, KDM6A, TIMP3, LGALS2, ITGA4,
ALDH3A2, NDNF, BGN, PHACTR2, RALA, IRAK1, ELN, BCAT2, PON3, FCN1, AUTS2, CXCL9, CSK, MB, RAB8A, TGFA, NEFH, SFTPD, LTBP2, GATAD2A, DDAH1, DACH1, MMP9, TGM2, MLPH,
COL4A3, CCR2, AEBP1, CDV3, HLA-DQA1, SPINT2, RIPK4, IGLL1, ASS1, NCF1C, TNFRSF17, LIPG, CCND1, RARRES2, G6PD, SERTAD2, ACP5, EIF4G3, SGK1, CLIP2, LYN, CACNA2D2, ANXA3, PACSIN2, ZBED2,
RFTN1, TAX1BP3, SORBS2, TAGLN, BEX4, PSAP, WASL, NID2, ENC1, IGFBP6, MET, STX3, SIRPA, CLEC7A, PIEZO1, IFRD1, CCND2, PIK3CD, TES, TYMP, PDZK1IP1, CHST15, CHST2, EHF, JCHAIN,
DACT1, ASNS, CLDN4, TUBA4A, CYP4B1, EPHA2, PTPRK, NAMPT, SUPV3L1, BUB1B, ATP7A, LCK, LYPD1, HMOX1, TCIRG1, PMM2, RAD23B, SPOCK2, ACTR2, PDIA3, NADK, MZB1, MYC, AURKB, EHD3,
NRCAM, FGL2, KCTD14, EXPH5, DDX3X, COL16A1, GAL, FHOD3, PSMF1, EIF3B, CXCL2, MAP9, HMGN3, MYB, TMEM158, STK10, KCTD12, XYLT1, ID1, CEBPG, CUX2, PLXNB2, ITGA8, GPRC5A, TUG1,
SCG5, SLC39A8, BRD4, SLTM, ITGAM, YME1L1, TCF7L1, C5AR1, EFNB2, ATP2A3, DEFA4, KLK10, CYBB, MYO1F, NSDHL, TM4SF1, EGFL6, CHP1, SOX11, PIEZO2, CSTA, SLC7A7, TMEM131L, HNRNPH3, USP47,
ADIRF, DSC2, NELL2, PHLDA1, BAX, TPM4, WARS1, ALAS1, KIF5B, CD8A, CD52, TNNC1, CAPN1, CXCL11, FMO3, KLK11, ANKRD27, PAWR, MMP2, SMG7, METRN, POSTN, FPR1, GALNT14, MARCHF6

Decreased expression (250):
HSPB1, RPS4Y1, SELENOP, IGFBP5, KDM5D, F13A1, DAXX, GRB7, ECI2, CXCL14, COL15A1, PLOD2, EGLN3, EIF1AY, S100A7, PLAT, AK4, MT1F, CHN1, OLFM1, RRAGA, DIRAS3, PLTP, MT1X, TUBB2A,
FCGBP, TMEM45A, DIO2, CAMK2N1, LYVE1, TIMM22, TMT1A, TFPI, CBR3, SLC16A1, MT1G, MTUS1, STOM, RAMP1, TGFBR3, CHIC2, TPBG, MAB21L2, HOXC6, TNC, SPOCK1, RBBP4, CHN2, MT1H, LAGE3,
CFD, TPM2, HAL, DEFB1, CHEK2, OPHN1, ERGIC3, APOD, NTS, SPARCL1, DDX3Y, FAM162A, CDCA4, ACKR3, LORICRIN, TXNDC9, LOX, PLP1, ANXA5, CASP2, ZNF395, SDC2, NDUFB5, FZD6, LOXL2,
CTSC, UPK1B, GRAMD2B, GPM6B, JAM2, XPO7, FOXF1, AGTR1, SAR1B, VSIG4, SAP30, HOMER1, LRIG1, DHRS3, C1QTNF3, KRT10, CRIP1, AKAP7, MRPL39, SYNM, MT1HL1, PCNA, ASPH, PDE2A, DST,
BPHL, RNASET2, MX2, C14orf132, SRGN, HAT1, OLFML2B, EDN3, MT2A, HNRNPL, FKBP5, MSX1, DRC9, CGRRF1, PDE1A, PCCB, SMAD3, TBL1XR1, SRPX, ERGIC2, NXT2, TFF3, CCNG1, AK2, MEIS1,
IMPDH2, MMD, CHPT1, KRT17, EIF3E, UBE2E3, CD99, TCIM, ACTG2, AKR1C3, HNMT, MMP11, PIPOX, SLC39A14, CLEC2B, BTG3, CD209, THYN1, LRP4, TYRP1, GRIA2, GAD1, IFIT1, KDSR, NAT1,
GATM, DMAC2L, GMDS, ISG15, SELENOF, ANO1, PDLIM4, AKR7A2, A2M, PCK1, PTPRZ1, SCD5, TMEM59, EIF2S3, DPH5, APOC2, GLUD1, PRPS2, PBX1, SELENOW, CIAO3, AGPAT5, KRT2, MYBPC1, RPP40,
TKTL1, TFDP1, TAF1D, EGR3, KRT20, HOXD10, STC1, MTERF3, PLGRKT, GSTT2, UQCRC2, ATG3, TMEM100, ETNPPL, ATP5MC2, LYZ, UBE2B, NIPSNAP2, PRIM1, BAG2, AKR1B10, ZBTB18, CALML5, TGIF1, TOMM22,
LRRFIP1, IL15, PSMA5, SUCLG2, TOM1L1, SCRG1, OXTR, ADAMTS5, ATP5PD, RARRES1, METTL8, GNA11, RPL14, CREB3L1, BAALC, SAT1, CCL18, NUP37, GSTM3, ITGB3BP, GPM6A, CNIH1, MAN1C1, LYRM4, HERC5,
GNG12, NDUFV2, NPAS3, HBB, TM4SF4, HOXA11, PEX2, CRIP2, PRDX4, YWHAB, ARL5A, SASH1, C1orf115, TMX1, EIF3I, HOXB7, LIPT1, PBLD, ZBTB16, POLE2, REG3A, LRRC17, PCID2, PSD3, SERPINA3

Gene list: CTNS
Link: https://ncbi.nlm.nih.gov/gene/1497
